Organism: Homo sapiens
Source: Enrichr library LINCS L1000 Chem Pert
Set type: genes differentially expressed after treatment with a drug or compound
Resource: https://clue.io/

Up-regulated or higher (80):
AZGP1, IMPDH2, TPP1, PTPRC, HLA-F, SPINT2, ETHE1, TSPAN4, MT2A, DUSP6, BEX1, CFI, CD9, HLA-E, LAMC2, C1RL, GPX1, ORAI3, IGFBP7, CFD, PLAAT3, KRT7, KRT18, IFITM1, PRR7,
C3, TFPI, PTPRE, EREG, ME3, PXDN, SAT1, LXN, RBKS, MMP7, OPTN, HGSNAT, BPGM, VAT1, RBM34, ANXA4, MET, DDX17, LEPR, LGALS3, SULT1A1, TFPI2, TRIM22, PDGFD, RETREG1,
CHL1, SSPN, NPTX2, DNAJC6, LAPTM5, LIMCH1, RNF128, HLA-B, PLAAT4, OSBPL10, HLA-DPA1, EFNA1, RARRES1, EPAS1, ABCC3, SORBS2, SOX9, LTBP3, TXNIP, LDOC1, NPEPL1, IGFBP2, IRS2, SELENOP, MAPT,
MMD, TRAPPC6A, MT1X, RNASET2, DUSP4

Down-regulated or lower (63):
- BIRC5 (baculoviral IAP repeat containing 5)
- AK1 (adenylate kinase 1)
- CENPA (centromere protein A)
- POLE2 (DNA polymerase epsilon 2, accessory subunit)
- TNC (tenascin C)
- PBK (PDZ binding kinase)
- BUB1 (BUB1 mitotic checkpoint serine/threonine kinase)
- GINS2 (GINS complex subunit 2)
- KIF14 (kinesin family member 14)
- YKT6 (YKT6 vesicular SNARE protein)
- ATAD2 (ATPase family AAA domain containing 2)
- HJURP (Holliday junction recognition protein)
- ATF3 (activating transcription factor 3)
- DTL (denticleless E3 ubiquitin protein ligase adapter)
- KIF4A (kinesin family member 4A)
- DBF4 (DBF4-CDC7 kinase regulatory subunit)
- LOXL1 (lysyl oxidase like 1)
- ASPM (assembly factor for spindle microtubules)
- TWIST1 (twist family bHLH transcription factor 1)
- IARS1 (isoleucyl-tRNA synthetase 1)
- CSE1L (chromosome segregation 1 like)
- SMC2 (structural maintenance of chromosomes 2)
- KIF18B (kinesin family member 18B)
- NIBAN1 (niban apoptosis regulator 1)
- MCM10 (minichromosome maintenance 10 replication initiation factor)
- UBE2C (ubiquitin conjugating enzyme E2 C)
- CHEK2 (checkpoint kinase 2)
- PTTG1 (PTTG1 regulator of sister chromatid separation, securin)
- SLC5A6 (solute carrier family 5 member 6)
- PFN2 (profilin 2)
- CDC6 (cell division cycle 6)
- KIF20A (kinesin family member 20A)
- H2BC8 (H2B clustered histone 8)
- S100A9 (S100 calcium binding protein A9)
- MARS1 (methionyl-tRNA synthetase 1)
- CEP15 (centrosomal protein 15)
- AURKA (aurora kinase A)
- CCNF (cyclin F)
- MKI67 (marker of proliferation Ki-67)
- SGCB (sarcoglycan beta)
- CDK1 (cyclin dependent kinase 1)
- ANP32E (acidic nuclear phosphoprotein 32 family member E)
- CKS2 (CDC28 protein kinase regulatory subunit 2)
- CENPN (centromere protein N)
- CDC25B (cell division cycle 25B)
- PHGDH (phosphoglycerate dehydrogenase)
- PRC1 (protein regulator of cytokinesis 1)
- CCNA2 (cyclin A2)
- NCAPG (non-SMC condensin I complex subunit G)
- MMP9 (matrix metallopeptidase 9)
- SNX11 (sorting nexin 11)
- CEP55 (centrosomal protein 55)
- HMMR (hyaluronan mediated motility receptor)
- DLGAP5 (DLG associated protein 5)
- CDKN3 (cyclin dependent kinase inhibitor 3)
- MELK (maternal embryonic leucine zipper kinase)
- CSRP2 (cysteine and glycine rich protein 2)
- RPA3 (replication protein A3)
- MTHFD2 (methylenetetrahydrofolate dehydrogenase (NADP+ dependent) 2, methenyltetrahydrofolate cyclohydrolase)
- ADRB2 (adrenoceptor beta 2)
- COX7B (cytochrome c oxidase subunit 7B)
- CDC25A (cell division cycle 25A)
- TTK (TTK protein kinase)

Gene set: LJP006 A549 24H-PI-103-1.11
